ACAT1
Homo sapiens, Harmonizome dataset CM4AI KOLF21J CRISPRi Gene Perturbation Atlas

acetyl-CoA acetyltransferase 1. This gene encodes a mitochondrially localized enzyme that catalyzes the reversible formation of acetoacetyl-CoA from two molecules of acetyl-CoA. Defects in this gene are associated with 3-ketothiolase deficiency, an inborn error of isoleucine catabolism characterized by urinary excretion of 2-methyl-3-hydroxybutyric acid, 2-methylacetoacetic acid, tiglylglycine, and butanone. [provided by RefSeq, Feb 2009] (NCBI Entrez Gene Database, 38)

Set type: gene perturbation
Association: gene-gene perturbation associations by differential expression of gene A following perturbation of gene B
Measurement: gene expression by RNA-seq

Increased expression (235):
SLC6A4, CLEC6A, CACNA1I, EIF3L, RBM20, PBOV1, TEX19, CD8A, RPL10, ZIC4, CYS1, ERVFRD-1, ACTR3C, RASSF10, DGAT2L6, NAPSA, TRIM17, BAAT, BDKRB2, PCDHGA12, HHATL, H2AC1, S100A14, LDHC, C17orf114,
KLLN, SLX1A, SLC22A13, KCNJ8, SLC26A1, CSTL1, OR10A6, ZBTB42, HMX3, PODNL1, TM4SF1, ATP1A4, SLC16A11, MGAM2, CAPNS2, DMRTC1B, SLC9C2, UNC45B, BIRC7, THRSP, SPDYE11, KCNE2, OCM2, TRPV5, PECAM1,
S100A3, TCL1A, GALR2, TAS2R19, BATF, XCL2, RSPO1, MMP20, NPIPA8, ADAMTSL2, ANKRD42-DT, GIPR, FOXC1, GPR37L1, GATA4, ROPN1, FAM131C, SAMD15, ABHD12, IL1R2, SLC2A5, PNLIPRP2, GBP4, IHO1, CCNP,
CATSPERZ, ERFE, VXN, CFAP119, CBLIF, STYXL2, NECTIN4, MS4A13, CDK5R2, COL19A1, NTRK1, GJA9, TMEM212, COX4I2, RAG1, SERPINH1, SPOCK2, EQTN, AKAP3, OR2A25, CPNE8-AS1, PIWIL3, TBX5, APOBEC4, MYH15,
IL6, SLC22A25, CD79A, NXPE4, PTPRH, NPAP1, MYL3, BOLL, CALHM1, ABTB1, SPINK9, CLEC4D, CBX8, HUS1B, CGB7, RSPH10B, ENTPD8, KAZALD1, IL21R, CST7, P2RY13, TIGIT, VAX2, PCDHGB2, MYF6,
DNAJB13, CH25H, GP5, CMC1, PCDHGA4, COX7B2, LGALS14, KCNA5, LAMB4, LAMB3, CCNA1, LMX1A, SYT5, ADRA2A, ZNF831, CYP2D6, CCNI2, SYNGR4, COMP, TEKT2, C20orf144, FAM135B, FSHR, CLEC9A, AGAP2,
PLA2G12B, CDH17, SLC36A3, SCGB1A1, ALOX15B, WFDC11, NFE2, NPC1L1, ANKRD2, GPD1, THEM5, CD226, ZNF648, CCNO, OR14A2, FRMPD1, TRPM8, CYGB, GPRC5D, PCDHGA11, C1orf35, FGF7, PXT1, EPHB3, PPEF2,
AMER2, SUN3, PATE2, CYP20A1, NPR3, LCP2, FSD1, XPR1, ADGRL4, BCL6, BCKDHB, YWHAZ, PLOD3, TXNRD1, SPATA6, FES, ZNF74, TMC3, ORMDL3, RBM14, LHFPL2, TESMIN, SLC35D1, POLR2J2, ZNF333,
TNFAIP1, ACADVL, NAA16, SYT4, IKZF5, TMEM209, CSRP1, MYG1, PCDHB10, SNRNP48, EEF1AKMT2, CEP97, CC2D1A, MSMO1, BMPR2, CALR, ATN1, EIF5B, PLAU, KHDC4, FBXO8, H3C4, SAR1B, TSPAN14, SLC37A1,
LARP1, SGK1, ATL3, RPL7A, DOCK2, CREB1, CASKIN1, HSD17B14, ZNF107, SNAPIN

Decreased expression (124):
- XRN2 (5'-3' exoribonuclease 2)
- ANXA9 (annexin A9)
- GPHA2 (glycoprotein hormone subunit alpha 2)
- CLDN19 (claudin 19)
- STAB2 (stabilin 2)
- INMT (indolethylamine N-methyltransferase)
- RPS6KA4 (ribosomal protein S6 kinase A4)
- MFAP4 (microfibril associated protein 4)
- PROB1 (proline rich basic protein 1)
- CPT1B (carnitine palmitoyltransferase 1B)
- CCDC68 (coiled-coil domain containing 68)
- PGAM2 (phosphoglycerate mutase 2)
- AKAP14 (A-kinase anchoring protein 14)
- ENPP6 (ectonucleotide pyrophosphatase/phosphodiesterase 6)
- APOL6 (apolipoprotein L6)
- KIAA2012 (KIAA2012)
- POLQ (DNA polymerase theta)
- BMP2 (bone morphogenetic protein 2)
- SGCG (sarcoglycan gamma)
- VENTX (VENT homeobox)
- TMEM81 (transmembrane protein 81)
- FRMPD2 (FERM and PDZ domain containing 2)
- PARP15 (poly(ADP-ribose) polymerase family member 15)
- RAD23B (RAD23 nucleotide excision repair protein B)
- P2RY8 (P2Y receptor family member 8)
- SMC5 (structural maintenance of chromosomes 5)
- BNC1 (basonuclin zinc finger protein 1)
- CLDN16 (claudin 16)
- PCDHGA9 (protocadherin gamma subfamily A, 9)
- GGTA1 (glycoprotein alpha-galactosyltransferase 1 (inactive))
- MIGA1 (mitoguardin 1)
- H2BC21 (H2B clustered histone 21)
- DNAI3 (dynein axonemal intermediate chain 3)
- SAMD11 (sterile alpha motif domain containing 11)
- GLIPR1L2 (GLIPR1 like 2)
- SPDYE6 (speedy/RINGO cell cycle regulator family member E6)
- OR2A5 (olfactory receptor family 2 subfamily A member 5)
- PEX2 (peroxisomal biogenesis factor 2)
- BBS5 (Bardet-Biedl syndrome 5)
- OR2A12 (olfactory receptor family 2 subfamily A member 12)
- WASL-DT (WASL divergent transcript)
- ZAN (zonadhesin)
- OR2L2 (olfactory receptor family 2 subfamily L member 2)
- H3C10 (H3 clustered histone 10)
- ULK3 (unc-51 like kinase 3)
- CD248 (CD248 molecule)
- MAMLD1 (mastermind like domain containing 1)
- EMILIN1 (elastin microfibril interfacer 1)
- STK16 (serine/threonine kinase 16)
- TTC17 (tetratricopeptide repeat domain 17)
- LRRC9 (leucine rich repeat containing 9)
- PLAC8 (placenta associated 8)
- EPHA5 (EPH receptor A5)
- SERPIND1 (serpin family D member 1)
- CITED1 (Cbp/p300 interacting transactivator with ED-rich tail 1)
- TIGD3 (tigger transposable element derived 3)
- FAM151A (family with sequence similarity 151 member A)
- HSPB2 (heat shock protein family B (small) member 2)
- ADCY10 (adenylate cyclase 10)
- PLA2G2C (phospholipase A2 group IIC)
- HLA-G (major histocompatibility complex, class I, G)
- KLHL15 (kelch like family member 15)
- CLEC4C (C-type lectin domain family 4 member C)
- CCK (cholecystokinin)
- IFFO1 (intermediate filament family orphan 1)
- CTNNA3 (catenin alpha 3)
- BMI1 (BMI1 proto-oncogene, polycomb ring finger)
- PLSCR4 (phospholipid scramblase 4)
- CDH6 (cadherin 6)
- COL23A1 (collagen type XXIII alpha 1 chain)
- MRFAP1 (Morf4 family associated protein 1)
- RTF2 (replication termination factor 2)
- USP18 (ubiquitin specific peptidase 18)
- COPS6 (COP9 signalosome subunit 6)
- RPS14 (ribosomal protein S14)
- DMPK (DM1 protein kinase)
- CREBL2 (cAMP responsive element binding protein like 2)
- C1R (complement C1r)
- RASA3 (RAS p21 protein activator 3)
- MICALL1 (MICAL like 1)
- KIAA1217 (KIAA1217)
- ADGRL1 (adhesion G protein-coupled receptor L1)
- P2RY14 (purinergic receptor P2Y14)
- TTLL6 (tubulin tyrosine ligase like 6)
- NPIPB7 (nuclear pore complex interacting protein family member B7)
- CD101 (CD101 molecule)
- ROBO3 (roundabout guidance receptor 3)
- ALDH3A2 (aldehyde dehydrogenase 3 family member A2)
- AGO3 (argonaute RISC catalytic component 3)
- ITPRID1 (ITPR interacting domain containing 1)
- ANGPTL4 (angiopoietin like 4)
- STK31 (serine/threonine kinase 31)
- STAT5A (signal transducer and activator of transcription 5A)
- ENSA (endosulfine alpha)
- NODAL (nodal growth differentiation factor)
- UTF1 (undifferentiated embryonic cell transcription factor 1)
- MED26 (mediator complex subunit 26)
- ARMC2 (armadillo repeat containing 2)
- IDO1 (indoleamine 2,3-dioxygenase 1)
- VARS1 (valyl-tRNA synthetase 1)
- JMJD8 (jumonji domain containing 8)
- ROR2 (ROR family WNT receptor 2)
- CCDC57 (coiled-coil domain containing 57)
- TARS3 (threonyl-tRNA synthetase 3)
- TIAM1 (TIAM Rac1 associated GEF 1)
- CEND1 (cell cycle exit and neuronal differentiation 1)
- UPK3BL1 (uroplakin 3B like 1)
- RPS15 (ribosomal protein S15)
- CNP (2',3'-cyclic nucleotide 3' phosphodiesterase)
- MBD5 (methyl-CpG binding domain protein 5)
- PDIA5 (protein disulfide isomerase family A member 5)
- PURA (purine rich element binding protein A)
- ZNF649 (zinc finger protein 649)
- FXYD1 (FXYD domain containing ion transport regulator 1)
- ZBTB22 (zinc finger and BTB domain containing 22)
- EXT2 (exostosin glycosyltransferase 2)
- H2AC25 (H2A clustered histone 25)
- KANK2 (KN motif and ankyrin repeat domains 2)
- SLC25A13 (solute carrier family 25 member 13)
- UFL1 (UFM1 specific ligase 1)
- TRAPPC2 (trafficking protein particle complex subunit 2)
- ITSN2 (intersectin 2)
- KCNAB1 (potassium voltage-gated channel subfamily A regulatory beta subunit 1)
- PAMR1 (peptidase domain containing associated with muscle regeneration 1)
